A549 SELISISTAT 1ΜM 24H
Homo sapiens, Enrichr library Sciplex Drug Perturbation Signatures 2025

Set type: genes differentially expressed after treatment with a drug or compound
Resource: https://jaspar.elixir.no/

Up-regulated or higher (500):
EPN2, NAE1, ESRRA, MAP4K3, RPS14, NSD2, PITPNC1, RPS2, KRT81, LRIF1, SETD2, RPL37A, PUM3, BIRC6, SCAF11, HELLS, PRRC2C, DTD1, UBP1, USP8, PLEC, VIM, KIAA1958, LONP2, APBB2,
CCDC18, ACTN1, QKI, CLTC, SNX5, ASXL1, KIRREL3, MICU1, POLR2L, AKR1C2, ATP9B, SMYD3, PRKCI, SPTBN1, PHACTR2, RTF2, ACTR2, ACLY, RPL28, NDUFAF8, ASPM, ANKRD11, FOCAD, MBD5, BTRC,
CD151, MRPL12, PIAS1, PPIA, RPSA, RPL15, USP15, GSK3B, TENM3, DLC1, RBMX, PBX1, QSER1, CDC27, CYFIP1, RPL31, MYLK, SQSTM1, RAD21, RAI1, ACTR1A, DDX17, TAF15, DOCK1, PRKDC,
EIF3I, ANXA2, PSPC1, PSMD8, BAZ1B, EIF4G2, KIF4A, RPL37, GREM2, ZDHHC5, DNM2, SFT2D2, ABHD3, IMMT, PFKP, ZNF217, PSMD11, WDR33, EPC1, IDH1, HM13, PUM1, UBAP1, DUSP16, RTN3,
PPM1F, FLNB, NAP1L1, GNPDA1, CBX4, ACAP2, TPM2, PYGB, RPL4, RPS8, CENPE, LITAF, RPL7A, CENPF, UBR5, C1GALT1, ACACA, AMIGO2, BLTP2, RPLP1, TFPI, GALNT2, JAK1, WDFY1, MMAB,
VPS72, PHB2, GALNT15, TRIM28, GART, SUCLG2, GSTCD, KMT2A, MTCH2, FAM120C, RPL36AL, MIB1, PKM, SNRPB, MLEC, ADSS2, HSPA8, HTATSF1, PHTF2, SYNGAP1, LARP1, BLM, POTEF, SF3B6, CAMSAP2,
HECTD4, PSMA4, PRCC, NME1, NT5C3A, PHF14, THRAP3, ANKRD26, RPS6KC1, RPS13, TRIM37, FBXO17, CUL5, NPM1, AXIN1, RPS19, BZW2, PTOV1, CUEDC1, TRIO, TRAPPC9, RAB11A, LOC112694756, HACD3, OSBPL3,
KRT7, NRAS, NOC2L, GALNT1, HSPH1, MFF, PEAK1, SEMA3A, NUFIP2, RAPGEF2, XPOT, RPL7, FUS, SSR1, ULK4, KLHL7, NFE2L2, CLIP1, BAZ2A, FLNA, HSP90AB1, PSMA7, GNAS, CSNK2A2, CHD8,
NUDT5, ITGB1, TMEM117, GCLC, SYNE1, ACTN4, TMEM192, SMAD3, RGS20, SPOPL, PDGFD, TMEM131, DENND4C, SCARB1, PPP1R12B, FAR1, MKI67, SLC35F5, GTF3C1, VPS13B, BRIP1, IPO5, ENO1, RAB11FIP1, EEF1D,
PVR, MTCL1, RPS29, RNASEH1, ATP1B3, SON, UBASH3B, IQGAP1, SND1, DHX57, RPLP0, MYOF, PPP2R5E, SRFBP1, KRT19, POLR1B, MAML3, SRSF4, CAVIN1, MED13L, NCOA1, IARS1, DCLK2, NUP205, MIS18BP1,
SLC35E1, GATAD2B, DNM1L, CS, MAP2K1, RPL8, KARS1, IMMP2L, CYB5R3, USP22, TWSG1, PPP4R3A, KAT6A, OS9, PPIB, NCKAP1, UHMK1, INVS, PHGDH, GGNBP2, TRIM56, UBA52, CKAP5, GPR107, SMG1,
YWHAB, KIDINS220, RPL19, TFPI2, TBX3, SCAMP3, PHB1, SOCS4, R3HCC1L, HSP90AA1, HMGCS1, PHPT1, DOCK3, GPBP1, RHOQ, IP6K2, DHX29, TANC1, CMIP, IL6ST, CDK6, ACOT7, LRIG1, ASAP1, HIPK2,
MAML2, CAPRIN1, GNG12, RPS5, STK32B, UGDH, DPYSL2, CAMK1D, SYNM, TAF1, MDH2, XRCC5, PTPRM, DBF4B, FAT1, GAPDH, SLIT3, ATP5F1B, MRPS27, CHD4, TTC17, RPL23A, STAT1, GCLM, NBAS,
MAP4K5, EIF3H, LMNA, CLU, FTH1, HNRNPR, RPS12, PTGR1, PTDSS1, SOS2, H4C3, TRIOBP, TES, SCD, PTPN11, KANSL1, PRAG1, PSMD1, RPL13A, UBR3, DMXL2, HSPD1, PAPPA, HDLBP, CYBA,
RPS9, ZDHHC13, ASTN2, PPP4R3B, PRDX5, RBM47, MBNL1, PON2, RBL1, TMEM135, MCM4, DNMT1, PRR11, TPI1, CD59, DENR, MAP1B, ADGRG6, CCDC138, MRPL13, SLC35B4, SNX27, CALM2, TFDP2, ATAD5,
PGRMC2, MED4, NFYC, ELF2, XRCC6, NUSAP1, PHACTR4, SMC3, PRSS23, TANGO6, RPL29, ENOSF1, EIF4B, BRD4, UCK2, SLC7A5, NDUFS1, EP300, ZBTB38, TNPO1, SH3KBP1, MUSK, TEAD1, NEO1, ELOC,
PTGES2, ZDHHC17, CDK19, GLIS3, TAGLN2, SLC35E3, KIAA1191, MINK1, CNN2, PRPF38B, FTL, TACC1, PPFIA1, TUBA1B, GRIN2B, KMT2C, DCTN4, MAP3K14, PTMA, CINP, RAD51B, SLC38A10, VWA8, EIF4G3, GPR137,
RAP1B, RARB, PCNX4, ASXL2, NTS, RPL26, GOLGA8B, FIGN, SETX, EXOC4, NF1, RPL27A, EPB41, ANP32A, ZEB1, PPM1G, RTN4, ZFR, PABPC1, PSMD2, FNBP4, TRRAP, BAZ2B, ANXA1, BUD23,
PSMC2, VPS53, EIF4E, LRP1B, YWHAE, KPNA2, EIF4G1, MYO9A, AKAP12, KIF14, CLIC1, KPNB1, RYK, HMGA1, ACTG1, MON2, WASL, KIRREL1, SBF2, TMBIM6, MYO1E, PDIA6, REST, PDE7B, MPZL1,
RIMKLB, TMPO, NCAPD2, KTN1, DNAJA1, ZMYM2, TGFB2, GSTP1, LARP4B, CD81, PFN1, PLP2, SFXN1, HUWE1, SH3PXD2A, NOP58, COL4A4, SEMA3C, ZNF562, AP1S3, COX15, TIMM50, SEC24A, CCDC88A, EGLN1

Down-regulated or lower (500):
DCAF7, RDX, SERINC5, IGF1R, CDK17, GPBP1L1, ITSN1, ETNK1, SEL1L, SCFD2, PCDHB16, B4GALT5, TCF12, SLC25A13, WIPI2, KIAA1671, TXNDC11, TET2, CALR, BICRAL, RRBP1, LAMC1, FAM107B, PISD, EXOC6,
CCDC125, SNRNP200, PER2, HADHA, TACC2, OPHN1, ERC2, APPBP2, RPL5, NEIL3, FSTL4, DEPDC1B, CDC42BPB, PPP1CA, IBTK, ANKRD30A, CA12, RIPK1, GCNT2, KRT18, PDXK, BRD7, TMTC2, MTDH, PDE4B,
WWP1, SIK3, PLS1, ACOX1, PAN3, JARID2, RUFY2, ATXN10, GRAMD1A, FGD6, CERT1, FARS2, DAPK1, MUC5AC, KIF13B, KIF3C, MGAT5, TUBD1, PLEKHH2, THSD4, TTC28, AUH, CRK, CMTM4, RBFOX3,
HIP1, ARID4B, TBX18, TBCD, RAP1GAP, JDP2, UBE2O, LPP, NAP1L4, NUCKS1, GPRC5A, DNAJC22, MLPH, NCKAP5, PXDN, LHFPL2, DENND5B, LIMD1, SLC9A7, KANTR, SGO2, IQGAP2, ITFG1, EDARADD, SYNJ2,
DLG1, ZBTB20, EXOC5, DLGAP3, MUC5B, COL4A5, ARL15, RMND5A, EML4, GRIPAP1, NTRK3, ACSL3, TXN2, MYO18A, LARGE1, HGD, EFNA5, WIPF1, ALDH1A1, IGF2BP3, ATAD2B, MKLN1, SNRNP70, SLC23A1, CPEB2,
DENND1A, CTSD, RNASE12, CUX1, KANK1, DARS1, TM4SF4, SYNE2, CDC73, LAMA5, PRKCSH, PARPBP, PACS1, KLHL23, NINL, PELI2, ABCC4, RAB10, STT3B, UEVLD, NCOA3, EPB41L4A, ELF3, OLA1, PLD5,
CYP24A1, STX8, XPO7, CLIP2, PLCB1, AKR1C1, ANK3, RPRD2, PRRC2B, THRB, EBF1, USP25, PLEKHA1, CASP8AP2, STRN3, MIA2, FOXP1, PYGO1, LMAN1, MYO1D, MLLT3, CLSPN, PSMD13, MLXIP, MEGF9,
GMCL1, PDE4D, CEACAM6, RABAC1, MACROH2A1, PRKD2, TGFBR2, STXBP5, MGLL, PHF21A, ELP4, ARMC9, FAM169A, SOS1, ATXN1, ACYP2, CP, SLC41A2, RBM15, OPA3, BICD1, PTPN12, TPM4, FADS2, FCGBP,
GOLGB1, AQR, MSN, DNAH14, ALDH3A2, SRGAP1, SREBF2, FGB, PLEKHA7, PARD3, CAPNS1, NRDC, GABRB3, INO80D, LTBP4, KLHL8, ARHGAP5, TKT, PARD3B, SPATS2, ANXA11, PCED1B, FBXO11, ARHGAP26, RAB1A,
PRELID2, DIS3L2, UBE2D2, INPP4B, ZCCHC7, UBAP2L, SP3, DDX51, MED27, CDC42SE2, BMP6, SYNRG, ITPA, CPT1A, USP47, USP45, PRKCA, LTBP1, GPCPD1, AHNAK2, NUDCD3, ARHGAP21, UBAP2, AGR2, SPOP,
RNF34, NUP42, TPM1, KIFC3, PICALM, XPR1, SENP6, AOPEP, CHORDC1, SEPTIN6, RPS21, RPGR, STRBP, MPG, TLK2, CTDSPL2, NUDT3, ATP1B1, RAPH1, SLC39A11, SLC25A21, ABCC2, RBM19, SH3D19, FBXL20,
NEDD4L, CHKA, S100A4, PDIA4, PRKCE, TOMM70, TFAP2A, KIF13A, SPATS2L, DSG2, GTF3C2, EPS8, FNDC3A, ATP2B1, FOXK1, TBC1D5, ABCC1, RBBP8, GSR, LRRC58, CEMIP, DCAF5, ZDHHC14, ANKRD27, SLC20A2,
SPPL2A, FRAS1, TAF1B, PDE10A, RASAL2, METTL16, RPS6KA3, PSD3, PIK3C2B, PRG2, SFXN5, ALDH3A1, FILIP1, ECI1, RFX7, KLF3, WDFY3, CAMK2N1, BCL2L1, PCDH9, SVIL, GOLGA3, ANXA4, NEBL, BCAS1,
STX2, FYCO1, ASAP2, CLIP4, EDRF1, GPC6, CPLANE1, RNASE1, RHPN2, PTPRK, USP54, NNMT, QRICH1, ABCC3, PPIG, PPARG, HECW1, GMDS, BHLHE40, PPP3CA, ARHGAP42, NAPEPLD, UTRN, TPR, TBC1D8,
ABCA7, RAP1GAP2, CAPN2, DDX10, MAP3K2, PLAUR, VMP1, SMAD2, ATRN, VASP, ZMYM4, ARFGAP3, NPLOC4, EHBP1, ZC3HAV1, BCL11B, MEIS2, SESTD1, MTUS1, AGPAT5, C5, USP34, GINM1, TAOK1, BAIAP2L1,
TM4SF20, RDH10, ZNF655, PDE8A, RAB2A, COBL, BPTF, SUMF1, CLDN2, CD109, VDAC2, TOP1, VTI1A, PATJ, NUP98, DDX46, PRDX1, FLOT2, MB21D2, TSPAN14, TTC7A, FGA, CNTN1, IDI1, TALDO1,
BABAM2, GRB10, MBTD1, CDYL, PPME1, GPATCH8, SLC16A1, EXOC6B, USP53, XRN2, OSBPL10, BSG, CAMK2D, DST, UBE2E1, PPP4R2, AKAP13, TSC2, RNASE3, TXNRD1, RBM39, TMEM245, VPS35L, ARRB1, NEB,
BRAF, ROBO1, RMDN1, RLF, SLK, PLCH1, NDUFV3, CD46, VPS41, DLG5, BCAS3, ARHGEF28, CHFR, TBC1D4, SMIM14, DOCK5, ITPRIPL2, DCAF10, RERE, ARFGEF1, BMPR1B, TBL1X, PHLDB2, SAMD4B, ETV6,
GULP1, MTF2, MGME1, CACNA1D, NT5C2, LGALS3BP, DYRK1A, AFF1, YIPF4, NRG2, PCNT, NPAS2, SCN9A, KRT8, RPH3AL, CNTNAP3B, CARMIL1, LAMB1, TNRC18, MSH3, CD99L2, CADM1, ARSL, XPO1, RNF213,
CTPS2, CPNE8, MFSD6, HNRNPA2B1, ARHGAP12, DHRS3, ETFA, SUSD1, MAP2K4, MTFMT, ACBD6, CCDC43, ERN1, NAA25, PACS2, HIPK3, HERC1, CPEB4, SLC12A2, RAB27B, ACAD10, NR2F2, FANCD2, WDR31, YAP1
